MCF7 ALTRETAMINE 10NM 24H
Homo sapiens, Enrichr library Sciplex Drug Perturbation Signatures 2025

Set type: genes differentially expressed after treatment with a drug or compound
Resource: https://jaspar.elixir.no/

Up-regulated or higher (497):
ABHD12, ABHD17C, ABL1, ACADVL, ACTR1A, ADAMTS19, AFAP1, AK3, AKR1A1, AKT1, ALCAM, AMFR, ANK3, ANKS1B, ANLN, ANXA7, AP1B1, APBB2, APP, APPBP2, AQR, ARF1, ARFGEF1, ARFGEF2, ARHGAP10,
ARHGAP12, ARHGAP32, ARHGAP35, ARID2, ARIH1, ARMC1, ARPP19, ASAP1, ASCC3, ASPM, ATAD2B, ATOSA, ATP13A1, ATP13A3, ATP1A4, ATP1B1, ATP8B1, ATP9A, ATRX, ATXN10, AUTS2, BABAM2, BCAS3, BCAS4, BCKDHB,
BICD2, BMPR2, BRCA2, BRCC3, BRI3BP, BRIP1, BSG, CA12, CACNA1D, CALM1, CALR, CAMKMT, CASKIN2, CCSER1, CCT7, CD151, CD81, CDC123, CDC25C, CDC37, CDIPT, CDK5RAP2, CELSR2, CENPE, CENPP,
CEP192, CEP350, CERS4, CERS6, CFDP1, CKAP5, CLEC16A, CLOCK, CLPTM1L, CLSPN, CLSTN1, CLTB, CMIP, CNKSR3, CNNM2, CNOT2, CPEB3, CREBBP, CSTPP1, CTBP2, CTSA, CTSD, CYB561, CYB5B, CYBC1,
DCAF5, DCLK1, DENND1A, DHCR7, DHDDS, DHTKD1, DIAPH1, DIP2B, DLGAP3, DLGAP5, DNAJC27, DNAJC5, DNM1L, DNM2, DNMBP, DOCK6, DOCK8, DOP1B, DTNA, DTNB, DYNC1LI1, DYNC2I2, EEF1D, EEIG1, EFR3A,
EIF4B, ELAPOR1, ELOVL2, ELP4, EMB, EMP2, EPN2, EPS15, ERBB4, ERGIC3, ERO1A, ERP44, ESR1, ETFA, FAF1, FAM120A, FAM120AOS, FAM133B, FAM168A, FAM168B, FAM193A, FAM234A, FANCM, FARP1, FBXO42,
FDFT1, FDPS, FGD4, FHIT, FKBP8, FLNA, FLNB, FOXA1, FRYL, FUS, G2E3, G6PC3, GALNT1, GALNT15, GANAB, GAPDH, GLCCI1, GLG1, GNAS, GNGT1, GOLGB1, GORASP2, GPC6, GPR137C, GPSM2,
GRHL2, GSK3B, GSN, GXYLT1, HDGF, HECTD1, HERC1, HM13, HS6ST3, HSPA8, IARS1, IDH2, IGFBP4, IGFBP5, IL13RA1, INSIG1, INTS2, INTS4, INVS, IP6K2, IPO7, IRS1, ITCH, ITGB5, ITPR2,
JTB, JUND, KANK2, KARS1, KHSRP, KIAA0319L, KIAA1549, KIDINS220, KIF14, KIF18B, KMT2A, KMT2C, KNL1, KRT18, LAMP2, LARGE1, LDAH, LGALS12, LGALS3, LIMS1, LMBR1, LOC112694756, LRCH3, LRP1B, LTBP1,
LUC7L, LY6E, MACF1, MACROD2, MACROH2A1, MALRD1, MAN1A2, MAP2K1, MAP3K1, MAP3K3, MAP4, MAP4K3, MAPK9, MAPKAP1, MAST2, MAST4, MBOAT1, MCL1, MDM2, MED12L, MED27, METTL16, MKI67, MLLT3, MLPH,
MMAB, MPP2, MRS2, MSI2, MTHFD2, MTREX, MYBL1, MYO9A, MYOF, NAA25, NAXE, NCK1, NCOA1, NCOA6, NECAB1, NEO1, NFATC3, NOMO1, NPDC1, NPLOC4, NRDE2, NRF1, NRG3, NSMCE2, NT5C2,
NT5C3A, NUP205, NUSAP1, NXNL2, OLA1, ORC5, OSBPL10, OXR1, P4HB, PABPC1, PACS1, PAN3, PARD6B, PARN, PBX3, PCBP3, PCDHB16, PCED1B, PCYOX1, PDE8A, PEAK1, PEDS1, PGR, PHACTR2, PHGDH,
PI4KA, PIAS1, PIK3R1, PITPNC1, PLCB4, PLOD2, PLOD3, PLXNB2, PLXND1, POLG2, PPCDC, PPIB, PPM1D, PPM1E, PPP1R13B, PPP1R15B, PPP2R5A, PPP3CA, PPP3CB, PPT1, PRDX2, PRDX4, PRKCA, PRPF38B, PRR11,
PSMB5, PSMD1, PSMD4, PSMD6, PSMD8, PSME4, PSPH, PTK2, PTPN21, PTPRF, PTPRG, PTPRK, PUM2, R3HDM1, RAB11FIP3, RAB31, RAB3GAP1, RABEP1, RABGAP1, RAD23A, RAD23B, RALGAPA1, RALGAPA2, RAPGEF2, RBM25,
RBMX, RBPMS, RC3H1, RCL1, RDX, RERG, RET, RGS6, RHOD, RILPL1, RNFT2, RNGTT, ROCK2, RPS21, RPS6KA3, RRP1B, RSRC1, RUFY2, SACK1B, SAMD12, SATB2, SCAP, SCARB1, SCD5, SEC24A,
SET, SETD2, SETD5, SFXN1, SFXN2, SH3BP5, SHLD2, SKA2, SLC12A2, SLC25A1, SLC25A24, SLC2A1, SLC31A1, SLC35B2, SLC39A11, SLC39A6, SLC39A9, SLC44A2, SLC52A2, SLC6A6, SMARCC2, SMC4, SMG1, SMYD3, SNF8,
SNX6, SOS2, SPIRE1, SPPL2A, SPSB1, SPTBN1, SPTLC2, SPTSSB, SQLE, SRBD1, SS18L1, ST3GAL1, STC2, STK40, STRN3, STUB1, STXBP5, SUFU, SULF2, SUMF1, SURF4, SYNE2, TACC3, TAF2, TANK,
TAOK3, TBC1D1, TBC1D31, TBC1D5, TBC1D9, TBL1X, TCF12, TCF3, TFAP2C, TFF1, THEM6, THSD4, TIAM1, TIMP1, TK1, TMBIM6, TMEM131, TMEM184B, TMEM54, TMEM64, TMPRSS4, TMTC3, TNFRSF12A, TNRC6C, TOP2A,
TOPBP1, TPD52L1, TRAM2, TRAPPC9, TRIM13, TRMT2B, TRPS1, TSPAN14, TTLL10, TUBA1B, TXNDC12, TYW1B, UBE2E2, UBE2H, UBE2K, UBL4A, UBR3, UBR4, UGDH, USP32, VGLL4, VPS13B, WASHC4, WDFY3, WDR47,
WWOX, WWP1, XBP1, XPR1, XRCC2, YAP1, YLPM1, ZC3H13, ZC3H18, ZCCHC8, ZMIZ1, ZMYM1, ZMYND8, ZNF106, ZNF253, ZNF43, ZNF451, ZNF516, ZNF680, ZNF75D, ZNF804B, ZZZ3

Down-regulated or lower (500):
GPATCH8, UNK, CCND1, CSE1L, CD9, RABGAP1L, AHNAK, TMF1, SH3RF1, VPS72, RPRD2, TRIM33, NR2F2, FBXL18, MGAT5, RBM47, UBAP2, PRSS8, PPP2R5C, MRPS18B, RPL10A, UBE2Z, CIAO1, NAP1L1, SMARCC1,
AGO2, BST2, KDM3B, HSPB1, HIVEP3, EZH2, WDR82, ZC3HAV1, CDC42BPB, CDH18, FRMD5, INTS6, ISG20L2, PARP9, TENM3, GATA3, MRPL13, NIPBL, RPL35, VIRMA, NRP1, SBF2, TPM1, RPL27A, EDF1,
MNAT1, SSR1, DHX36, B4GALT1, RSRP1, TMEM192, DLG1, NPAS3, SAE1, CAP1, TPT1, ATP9B, MRPL41, CCT2, ACTG1, SRGAP1, ARSG, BICRAL, USP36, DNAJC22, BTF3L4, RPS19, RPL30, NCOR1, DSCAM,
SERPINA2, TBL1XR1, ADAR, RPS5, KIAA1671, BASP1, MYL6, SCUBE2, PIP5K1A, NFX1, SYTL2, GRB2, TRIM37, GSPT1, GOLPH3, GALNT10, GCC2, PLCB1, RPLP1, SMURF1, RAB14, VMP1, RAB40C, FERMT2, ANKRD12,
PDS5A, EPCAM, RPL26, NRBP1, NUMB, AGR2, POM121C, NUP153, FCF1, ADGRV1, PCDH7, UBTF, ARSD, METTL2A, MYO10, BTBD1, PARD3, PPM1A, ZDHHC20, HEATR6, COP1, SQSTM1, PCNX2, ADI1, POLR2L,
RPS2, ODF2, ZNF566, MIB1, ANKIB1, NCOA3, SLC25A3, MYO1D, LMNA, CRTC1, USP33, EIF2S1, ARID4B, RPLP2, CALM2, PSMA7, COL4A5, FANCC, FOXK2, EML4, RASSF8, IFI27, RPS6, REV3L, MARK3,
ETF1, CPEB2, ESYT1, ARMH3, ENAH, NR6A1, GLYR1, KMT5B, ITPKC, TNPO3, TSC22D1, TOMM20, ITGB4, TXNIP, WDPCP, STAT1, NCKAP5, INO80, TAF1, NVL, RPS7, RSU1, HNRNPU, LARP1, PHF12,
PLK2, WDR43, PAWR, CAMSAP1, ABCA12, YWHAE, DHX57, UBA52, ALMS1, P4HA1, EIF3H, COBLL1, CDC42SE2, LCORL, ITPRID2, BIRC6, RPS3, UBN2, KRT8, CARM1, STK24, FBXO28, LSM14A, SEMA3C, ACTN1,
ZNF33A, HIPK2, CHURC1, PPIG, RPL12, ATXN2, EIF2AK2, PRDX5, TRAPPC10, CHD6, STX8, NCOA2, KCNJ3, MECOM, SENP5, ZNF107, CC2D1A, HSP90AA1, DYRK1A, ZNFX1, KPNA1, BCL2L1, MBD5, HDAC2, HP1BP3,
FUT8, SMCHD1, FNBP4, ARPC5L, CHD1, DSPP, MBD4, SF3B3, PSPC1, ATP2A2, EPB41L5, HELZ2, ZNF14, COX19, SGPP1, SMIM44, MGA, PDXK, RTN4RL1, TRA2A, HIP1, ATXN7L1, ILRUN, BTBD2, HMOX2,
ANP32B, PKP4, DNASE2, PPP1R10, RNF13, SVIL, GGA2, WDR59, SASH1, TPI1, APRT, CBX4, TAF1B, MKLN1, KANSL3, RAB7A, ANO6, TRIQK, CWC27, SCAPER, PHIP, ZNF91, TOP3A, LDLR, CYRIB,
LRRC58, MAPKAPK2, RBM39, RMDN1, GOLM2, SYT1, CLTC, RPS14, DNAH14, LRRFIP1, ADIPOR2, XRCC5, NOTCH3, STK38, PATJ, ATAD2, RPL15, MARCHF6, NAALADL2, B3GALNT2, PPP1R21, ADNP, ZMYM2, CMTM6, PCLAF,
ZNF217, RAB25, COPB1, SKIL, TPM4, CSDE1, ZKSCAN1, TMEM131L, TOP1, APOD, TRIM56, SPTAN1, COG8, DDX42, ABCC3, MYO5A, KCMF1, PPP4R3A, YTHDC1, SNX8, THOC7, PLEKHF2, TAC4, SHANK2, MAGED2,
TMED10, GTF2IRD1, KDM5B, GFOD1, HLA-E, OGDH, MZT2B, TMEM165, SRP54, EXOC1, NDUFS1, ATXN7L3B, FHIP1A, BAZ1B, NUP98, SP100, IFNAR1, RNASE1, EAPP, UBA1, GOLGA4, TRIP12, HDGFL3, PLEKHA6, N4BP2,
PMEPA1, PTPN4, PRKRIP1, RPS29, BCAS1, SRPK2, MXD1, DRC8, EIF5, PERP, SDCCAG8, FOXP1, PRPF6, SLC24A3, PIP4K2A, COPE, NCBP3, CRIP2, NOB1, IGF1R, OVOL2, LRP10, LGALS3BP, RUNX1, SYCP2,
NT5DC1, MECP2, MAML3, SRRM2, SLTM, KIF3B, NOL11, JUP, WDHD1, IGSF1, WDR1, CMBL, PRRC2B, IMMP2L, YWHAZ, KPNB1, LAPTM4A, NMRAL1, TAOK1, FBXL17, SH3D19, ACTN4, HOOK2, CHD4, ADGRG6,
LDLRAD4, PRKDC, MAP4K4, DTWD2, AREG, HNRNPR, TLK2, SETX, HSPA5, CADM1, SIK3, GLRA3, PARP14, CRABP2, PDCD6IP, CNBP, WEE1, RPL14, MIDEAS, ACTR2, RNF216, EMCN, CEP290, DCDC2, XPO4,
MAVS, ISG15, PGK1, RHOBTB3, S100A10, PFKFB3, ATP2B1, ABTB2, DDX27, TAF12, PIK3CB, RPL28, RORA, SPG11, RAB22A, MYO1B, NBPF10, NUFIP2, DCP2, DENND4C, PSMF1, UBE2D2, PRDM2, GOLGA2, FAM120B,
UBE3C, STAG2, HSDL2, CLSTN2, CTNND2, PRLR, PARP1, NOP58, PLXNA4, NEBL, SLCO3A1, EPB41, EIF3A, YME1L1, SDK1, TCF25, MED13L, JPT1, SFPQ, PLEC, DNAAF9, SLC7A2, IFI6, RAP1B, XPO5,
TRIP11, MIA3, KDM2B, USP4, HSPD1, PRAG1, IQGAP1, HS3ST3A1, KRT19, CHD7, MAP3K20, ECI1, HNRNPC, ATXN7, BRWD1, SLC6A14, TAMM41, TUG1, EZR, UBE2E1, ANO10, NRCAM, TANC2, SLC44A1, ST8SIA4
